# BRD-K39345836_-666_HT29_6.0_h_10.0_um

Organism: Homo sapiens
Source: Harmonizome dataset LINCS L1000 CMAP Signatures of Differentially Expressed Genes for Small Molecules
Set type: small molecule perturbation
Association: gene-small molecule associations by differential expression of gene following small molecule perturbation
Measurement: gene expression by L1000 assay

Increased expression (69):
1060P11.3, ACSL5, ADM, AKR1B1, AKR1B10, AKR1C1, AKR1C2, AKR1C3, ALDH3A1, BAG2, BAG3, C5AR1, CBR3, CD163, CEBPA, CHST15, CLU, CPT1A, CTSB, CYP1B1, CYP4B1, DCLK1, DIO2, DNAJB1, ELOVL5,
FCGBP, FOSL1, FTH1, GCLC, GCLM, GPX2, HBB, HMOX1, HSPA6, HSPB8, HSPH1, HTATIP2, JUN, LPL, LTF, MAFB, ME1, NPL, NQO1, NTRK2, PCOLCE2, PIR, PLAAT4, PLIN2, PPIF,
PTGES, RAP1GAP, SAT1, SCUBE2, SLC16A6, SLC22A4, SLC4A4, SLC7A11, SMAD3, SORD, SQSTM1, TBP, TGFBI, THBD, TRIM16, TSKU, TXN, TXNRD1, UCHL1

Decreased expression (27):
BCL11A, SELENOP, RGS2, COL1A2, IFITM3, MMP12, TNS3, LYZ, FLRT3, ANGPT1, SULF1, PGGHG, HOXA10, TIMP3, CD74, SPARC, HPGD, IFITM1, ENPP2, A2M, CCN3, SOX4, CCNB1, POSTN, PEG10,
ARID5B, HOPX
